Gene set: CPC001 HA1E 6H-angiogenesis inhibitor-10.0
Species: Homo sapiens
Database: Enrichr library LINCS L1000 Chem Pert
Set type: genes differentially expressed after treatment with a drug or compound
Resource: https://clue.io/

Up-regulated or higher (106):
- AAK1 (AP2 associated kinase 1)
- ADAM10 (ADAM metallopeptidase domain 10)
- ADAP1 (ArfGAP with dual PH domains 1)
- ADCY2 (adenylate cyclase 2)
- ADH5 (alcohol dehydrogenase 5 (class III), chi polypeptide)
- AK2 (adenylate kinase 2)
- AKAP13 (A-kinase anchoring protein 13)
- ANP32A (acidic nuclear phosphoprotein 32 family member A)
- AP2S1 (adaptor related protein complex 2 subunit sigma 1)
- ARHGAP28 (Rho GTPase activating protein 28)
- ARID5A (AT-rich interaction domain 5A)
- ASRGL1 (asparaginase and isoaspartyl peptidase 1)
- ATG9A (autophagy related 9A)
- ATP6V0C (ATPase H+ transporting V0 subunit c)
- BBS4 (Bardet-Biedl syndrome 4)
- BTF3P11 (basic transcription factor 3 pseudogene 11)
- C2CD5 (C2 calcium dependent domain containing 5)
- C5 (complement C5)
- CAPZA2 (capping actin protein of muscle Z-line subunit alpha 2)
- CBFA2T2 (CBFA2/RUNX1 partner transcriptional co-repressor 2)
- CD40 (CD40 molecule)
- CD81 (CD81 molecule)
- CD86 (CD86 molecule)
- CDC14A (cell division cycle 14A)
- CDC40 (cell division cycle 40)
- CDH3 (cadherin 3)
- CDHR1 (cadherin related family member 1)
- CEP76 (centrosomal protein 76)
- COL8A2 (collagen type VIII alpha 2 chain)
- CPA4 (carboxypeptidase A4)
- CPD (carboxypeptidase D)
- CRLF3 (cytokine receptor like factor 3)
- CRY2 (cryptochrome circadian regulator 2)
- CYP2E1 (cytochrome P450 family 2 subfamily E member 1)
- CYP2J2 (cytochrome P450 family 2 subfamily J member 2)
- CYP2W1 (cytochrome P450 family 2 subfamily W member 1)
- DCAF11 (DDB1 and CUL4 associated factor 11)
- DCAF8 (DDB1 and CUL4 associated factor 8)
- DDX28 (DEAD-box helicase 28)
- DNAH9 (dynein axonemal heavy chain 9)
- DNASE1L1 (deoxyribonuclease 1 like 1)
- DNTTIP2 (deoxynucleotidyltransferase terminal interacting protein 2)
- DRD2 (dopamine receptor D2)
- DYNC2LI1 (dynein cytoplasmic 2 light intermediate chain 1)
- ECD (ecdysoneless cell cycle regulator)
- EDA2R (ectodysplasin A2 receptor)
- EHBP1 (EH domain binding protein 1)
- EIF4B (eukaryotic translation initiation factor 4B)
- FBXO9 (F-box protein 9)
- FRMPD1 (FERM and PDZ domain containing 1)
- GABRQ (gamma-aminobutyric acid type A receptor subunit theta)
- GFAP (glial fibrillary acidic protein)
- GRID2 (glutamate ionotropic receptor delta type subunit 2)
- GYS1 (glycogen synthase 1)
- HEBP1 (heme binding protein 1)
- HEMK1 (HemK methyltransferase 1, mitochondrial release factors N(5)-glutamine)
- HLF (HLF transcription factor, PAR bZIP family member)
- HLTF (helicase like transcription factor)
- HNRNPR (heterogeneous nuclear ribonucleoprotein R)
- IGFBP1 (insulin like growth factor binding protein 1)
- IL16 (interleukin 16)
- KCND3 (potassium voltage-gated channel subfamily D member 3)
- KLHL20 (kelch like family member 20)
- LDHC (lactate dehydrogenase C)
- LDLRAP1 (low density lipoprotein receptor adaptor protein 1)
- MAIP1 (matrix AAA peptidase interacting protein 1)
- METTL4 (methyltransferase 4, N6-adenosine)
- MNAT1 (MNAT1 component of CDK activating kinase)
- NAXD (NAD(P)HX dehydratase)
- NPEPL1 (aminopeptidase like 1)
- P2RY2 (purinergic receptor P2Y2)
- PHKA1 (phosphorylase kinase regulatory subunit alpha 1)
- PKLR (pyruvate kinase L/R)
- PLXNA1 (plexin A1)
- PPP1R14B (protein phosphatase 1 regulatory inhibitor subunit 14B)
- PRDM10 (PR/SET domain 10)
- PRPSAP2 (phosphoribosyl pyrophosphate synthetase associated protein 2)
- PRX (periaxin)
- PTK2B (protein tyrosine kinase 2 beta)
- PTPRC (protein tyrosine phosphatase receptor type C)
- RACGAP1 (Rac GTPase activating protein 1)
- RAD50 (RAD50 double strand break repair protein)
- RBM15B (RNA binding motif protein 15B)
- REEP4 (receptor accessory protein 4)
- RGS5 (regulator of G protein signaling 5)
- RNF167 (ring finger protein 167)
- RPA1 (replication protein A1)
- RPAP1 (RNA polymerase II associated protein 1)
- RPL18 (ribosomal protein L18)
- RREB1 (ras responsive element binding protein 1)
- SERPINB13 (serpin family B member 13)
- SIKE1 (suppressor of IKBKE 1)
- SLC27A3 (solute carrier family 27 member 3)
- SNCA (synuclein alpha)
- SOX11 (SRY-box transcription factor 11)
- SPEN (spen family transcriptional repressor)
- SPINK2 (serine peptidase inhibitor Kazal type 2)
- SSTR3 (somatostatin receptor 3)
- TCEA2 (transcription elongation factor A2)
- TCF12 (transcription factor 12)
- TRIM13 (tripartite motif containing 13)
- UBE2C (ubiquitin conjugating enzyme E2 C)
- VCAN (versican)
- ZNF451 (zinc finger protein 451)
- ZWINT (ZW10 interacting kinetochore protein)
- ZXDB (zinc finger X-linked duplicated B)

Down-regulated or lower (108):
ABCC8 ABCE1 ADA ADCY2 AGR2 AICDA AIMP2 AKIRIN2-AS1 AKR1A1 AKR1C1 ALDH9A1 ALDOA ALDOB ALG12 APAF1 API5 APIP ARHGAP25 ARID5B ASB4 ASS1 ATF4 ATP2B2 ATP2B3 ATP5MJ
ATP6V1F ATXN7L1 BABAM2 BCAT2 BET1 BLNK BLOC1S1 BMP7 BTN3A1 CA5BP1 CACNB1 CALCRL CAPN1 CARMIL1 CCDC144A CD24 CD84 CD8B CDKN2A CEBPD CERS4 CLDN7 CLEC1B CLN8 CNOT8
COPZ1 CPS1 CPS1-IT1 CTNNA1 DAXX DCTN5 DENR DHRS12 DHRS2 DLEC1 DLGAP1 DNASE2 DST DTNA DUSP1 EGFR EIF2S2 EPCAM ERBIN FAM149B1 FUBP1 FZD1 FZD7 GABRA4 GARRE1
GCAT GJD2 GM2A GNRHR GRM1 GTF2E2 GYG2 HESX1 HROB ICAM3 IL1R1 ITGB5 KCNF1 LHCGR LPCAT4 MFNG NOS2 NR0B1 NRCAM NUSAP1 OXCT1 PLA2G15 PLPBP PLS1 PPID
PSMB10 PTPRF RAB11B RASGRF1 RRN3 SH3BP5 SYK XBP1
